TASOR2
Homo sapiens, Harmonizome dataset CM4AI KOLF21J CRISPRi Gene Perturbation Atlas

transcription activation suppressor family member 2 (NCBI Entrez Gene Database, 54906)

Set type: gene perturbation
Association: gene-gene perturbation associations by differential expression of gene A following perturbation of gene B
Measurement: gene expression by RNA-seq

Increased expression (229):
AKR7L EPPIN OSGIN1 TOMM20L PCDHGB3 RRAD ADTRP DUSP10 VSTM2L NME5 CELA3A GFRA3 ZNF492 IZUMO3 KLRK1 BSND SPAM1 CD1D PRICKLE4 TMEM176B CAMP TKTL1 PAX7 FABP12 OR5V1
B3GNT8 MYO1A CLEC14A C21orf140 CRYAA MAS1 THEMIS TTLL2 UMODL1 MYOM3 HCRTR2 SLC39A2 BSX GUCY2D PTGER2 OR1L8 TMEM71 PGBDF GAD2 CIROZ GPR35 ALX4 RHCG ADRB1 FOXC2
ZNF705A ABCA9 TUBA4B LRRN4CL OR6N1 TMEM275 CFAP97D2 MYMK LHFPL7 ACP4 CFAP107 PPDPFL GARIN5B ODAPH GARIN1A GPR83 STARD6 LIPJ ELAVL4 CATSPERT CYP26C1 GUCA1C MS4A6E GPR4 PDE6C
NYAP2 TMEM229A PTPRH TACR2 S100G CDSN SH3TC1 TLR8 TACSTD2 DNASE2B ZIC4 PTGDR2 MAP3K7CL DNAJB13 RNASE13 LRRC74A COL22A1 APOL6 APOL1 ASAH2 CAMK2A EIF3D ADAM7 LAIR1 F2RL3
TCP11X2 PIK3R6 DISP2 OR56B1 VTCN1 SLC7A4 NXNL1 RGSL1 GABRE OR13A1 NTSR2 ECM1 CSTA GPR12 WDFY4 ABCA13 AQP6 CYP2A6 ERICH3 CNTF EVPLL RGCC LRRK2 IP6K3 PRTN3
ASCL3 LDLRAD1 PHGR1 TSPAN19 TSSK1B SPDEF GAS2L2 C22orf31 TEX29 LY6G6C CFP NLRP7 MOBP IL17B AGBL4 ATP6V0D2 CIB4 TBX1 TF TEX36 COL6A5 SYTL4 KLK15 GREM1 COL9A2
MORN5 ALLC GOLGA6C RGPD6 SAPCD1 KISS1R ENPP5 OR2A42 RIBC2 OR2A7 PKN2 BOLA1 HAUS2 TAF8 RTL10 BCL11B GCC2 IL1RAP SDR39U1 SPTLC1 MRPL10 TMCO6 ZNF212 STAG3 SFRP5
TRIM5 TSHR LKAAEAR1 KLLN NPIPA5 ZNF518A ACTN3 CTDSP1 ACTG2 ZNF778 OR4D9 PENK ZNF85 SLC37A3 HBQ1 SARS2 LRRC36 RAB1A LRRC59 NDUFB6 KCNH4 REPS1 FNBP1L PHKG1 MRPL57
HEBP2 RPL36A MB21D2 THUMPD2 CENPT MIB2 PTPA UPK3BL1 CDC45 MRM2 ALG1L2 CBLC SNRPF ABT1 ZNF283 MARS1 WDR27 NAA40 AGO2 POP7 DLG1 ZNRF3 PCOLCE KCTD16 ODC1
TIMM22 PTGDS LYST ACTL6B

Decreased expression (110):
- PRMT2 (protein arginine methyltransferase 2)
- IMPG2 (interphotoreceptor matrix proteoglycan 2)
- VSTM2B (V-set and transmembrane domain containing 2B)
- NOTCH4 (notch receptor 4)
- BAIAP3 (BAI1 associated protein 3)
- KCNK2 (potassium two pore domain channel subfamily K member 2)
- GRXCR2 (glutaredoxin and cysteine rich domain containing 2)
- BRICD5 (BRICHOS domain containing 5)
- GLUD2 (glutamate dehydrogenase 2)
- CRYGN (crystallin gamma N)
- PRDM16 (PR/SET domain 16)
- SP5 (Sp5 transcription factor)
- HIGD1C (HIG1 hypoxia inducible domain family member 1C)
- TMEM86B (transmembrane protein 86B)
- IRX1 (iroquois homeobox 1)
- PAX5 (paired box 5)
- IFITM10 (interferon induced transmembrane protein 10)
- GLRA1 (glycine receptor alpha 1)
- ACOX2 (acyl-CoA oxidase 2)
- OR56A3 (olfactory receptor family 56 subfamily A member 3)
- CXCL13 (C-X-C motif chemokine ligand 13)
- SFTA2 (surfactant associated 2)
- OPTC (opticin)
- LGALS14 (galectin 14)
- PROZ (protein Z, vitamin K dependent plasma glycoprotein)
- SMTNL1 (smoothelin like 1)
- TBC1D9 (TBC1 domain family member 9)
- WNT9B (Wnt family member 9B)
- SNX31 (sorting nexin 31)
- ART4 (ADP-ribosyltransferase 4 (inactive) (Dombrock blood group))
- SIN3A (SIN3 transcription regulator family member A)
- ANKRD65 (ankyrin repeat domain 65)
- S100Z (S100 calcium binding protein Z)
- CYP46A1 (cytochrome P450 family 46 subfamily A member 1)
- WSCD2 (WSC domain sialate O sulfotransferase 2)
- H4C4 (H4 clustered histone 4)
- RABEP2 (rabaptin, RAB GTPase binding effector protein 2)
- TP53RK (TP53 regulating kinase)
- SYT7 (synaptotagmin 7)
- RARRES2 (retinoic acid receptor responder 2)
- BCAT1 (branched chain amino acid transaminase 1)
- RUFY2 (RUN and FYVE domain containing 2)
- DSN1 (DSN1 component of MIS12 kinetochore complex)
- ZNF799 (zinc finger protein 799)
- CPT1B (carnitine palmitoyltransferase 1B)
- CZIB (CXXC motif containing zinc binding protein)
- TRRAP (transformation/transcription domain associated protein)
- MXD4 (MAX dimerization protein 4)
- CACNA2D2 (calcium voltage-gated channel auxiliary subunit alpha2delta 2)
- C19orf25 (chromosome 19 open reading frame 25)
- VWC2L (von Willebrand factor C domain containing 2 like)
- AAGAB (alpha and gamma adaptin binding protein)
- HMCES (5-hydroxymethylcytosine binding, ES cell specific)
- USH1C (USH1 protein network component harmonin)
- TRMT2B (tRNA methyltransferase 2B)
- ZNF665 (zinc finger protein 665)
- LIMD2 (LIM domain containing 2)
- GARNL3 (GTPase activating Rap/RanGAP domain like 3)
- PRKG2 (protein kinase cGMP-dependent 2)
- ADD1 (adducin 1)
- ZNF816 (zinc finger protein 816)
- LONRF2 (LON peptidase N-terminal domain and ring finger 2)
- WDR5B (WD repeat domain 5B)
- SHC2 (SHC adaptor protein 2)
- VENTX (VENT homeobox)
- LYPD1 (LY6/PLAUR domain containing 1)
- RAP2C (RAP2C, member of RAS oncogene family)
- MAP3K9 (mitogen-activated protein kinase kinase kinase 9)
- PRPF18 (pre-mRNA processing factor 18)
- WASHC5 (WASH complex subunit 5)
- BST1 (bone marrow stromal cell antigen 1)
- P2RX7 (purinergic receptor P2X 7)
- MASP2 (MBL associated serine protease 2)
- GSK3A (glycogen synthase kinase 3 alpha)
- TMEM81 (transmembrane protein 81)
- IGSF23 (immunoglobulin superfamily member 23)
- MYL5 (myosin light chain 5)
- GYPE (glycophorin E (MNS blood group))
- SYPL2 (synaptophysin like 2)
- SLC66A1 (solute carrier family 66 member 1)
- GUCD1 (guanylyl cyclase domain containing 1)
- EXOC3L2 (exocyst complex component 3 like 2)
- PLK1 (polo like kinase 1)
- PXMP4 (peroxisomal membrane protein 4)
- TCEA2 (transcription elongation factor A2)
- COL8A2 (collagen type VIII alpha 2 chain)
- FZD3 (frizzled class receptor 3)
- FBXO24 (F-box protein 24)
- SLC25A29 (solute carrier family 25 member 29)
- NAGA (alpha-N-acetylgalactosaminidase)
- COLGALT1 (collagen beta(1-O)galactosyltransferase 1)
- SREBF2 (sterol regulatory element binding transcription factor 2)
- TASOR2 (transcription activation suppressor family member 2)
- C3orf52 (chromosome 3 open reading frame 52)
- CCDC12 (coiled-coil domain containing 12)
- MED20 (mediator complex subunit 20)
- USF1 (upstream transcription factor 1)
- SBDS (SBDS ribosome maturation factor)
- HAUS3 (HAUS augmin like complex subunit 3)
- PRUNE1 (prune exopolyphosphatase 1)
- TPRG1 (tumor protein p63 regulated 1)
- LYPD6B (LY6/PLAUR domain containing 6B)
- CNPY2 (canopy FGF signaling regulator 2)
- GMIP (GEM interacting protein)
- TSG101 (tumor susceptibility 101)
- FDFT1 (farnesyl-diphosphate farnesyltransferase 1)
- PAFAH2 (platelet activating factor acetylhydrolase 2)
- IL34 (interleukin 34)
- NFKBID (NFKB inhibitor delta)
- ASIC2 (acid sensing ion channel subunit 2)
